Organism: Homo sapiens
Source: BioGRID ORCS
Library: GECKO v2 (CRISPRn, knockout, Cas9)
Format: Pool, positive selection
Genes scored: 18981
Analysis: MaGeCK
Hit criterion: Score.1 (FDR) < 0.1
Study: Zhang R (2016), PMID 27383988

Hits (12):
- STT3A (STT3 oligosaccharyltransferase complex catalytic subunit A): FDR 0.00248
- SEC63 (SEC63 protein translocation regulator): FDR 0.00248
- OSTC (oligosaccharyltransferase complex non-catalytic subunit): FDR 0.00248
- SPCS1 (signal peptidase complex subunit 1): FDR 0.00248
- EMC6 (ER membrane protein complex subunit 6): FDR 0.00495
- HSPA13 (heat shock protein family A (Hsp70) member 13): FDR 0.00805
- OST4 (oligosaccharyltransferase complex subunit 4, non-catalytic): FDR 0.0105
- SEL1L (SEL1L adaptor subunit of SYVN1 ubiquitin ligase): FDR 0.0116
- SEC61B (SEC61 translocon subunit beta): FDR 0.0215
- SPCS3 (signal peptidase complex subunit 3): FDR 0.0287
- SERP1 (stress associated endoplasmic reticulum protein 1): FDR 0.0287
- EMC4 (ER membrane protein complex subunit 4): FDR 0.0936

Screen: Increased resistance to virus in HEK293T, Virus: West Nile virus 1 MOI
Cells: HEK293T (Embryonic Kidney Cell Line)
Setup: Virus Exposure, 2 Weeks, Virus: West Nile virus 1 MOI
Phenotype: response to virus
